Organism: Homo sapiens
Source: Enrichr library LINCS L1000 Chem Pert
Set type: genes differentially expressed after treatment with a drug or compound
Resource: https://clue.io/

Up-regulated or higher (49):
- ACOX1 (acyl-CoA oxidase 1)
- ADAM17 (ADAM metallopeptidase domain 17)
- AFF1 (ALF transcription elongation factor 1)
- AKR1C1 (aldo-keto reductase family 1 member C1)
- ALDH6A1 (aldehyde dehydrogenase 6 family member A1)
- ALMS1 (ALMS1 centrosome and basal body associated protein)
- AMZ2 (archaelysin family metallopeptidase 2)
- AP1M2 (adaptor related protein complex 1 subunit mu 2)
- APOOL (apolipoprotein O like)
- ARFRP1 (ARF related protein 1)
- ARHGAP35 (Rho GTPase activating protein 35)
- ARHGDIA (Rho GDP dissociation inhibitor alpha)
- ATXN2L (ataxin 2 like)
- BNIP3 (BCL2 interacting protein 3)
- CD55 (CD55 molecule (Cromer blood group))
- COCH (cochlin)
- COPZ1 (coat protein complex I subunit zeta 1)
- CUL3 (cullin 3)
- DHRS12 (dehydrogenase/reductase 12)
- DPT (dermatopontin)
- GLP1R (glucagon like peptide 1 receptor)
- GRWD1 (glutamate rich WD repeat containing 1)
- GYG2 (glycogenin 2)
- HNRNPH2 (heterogeneous nuclear ribonucleoprotein H2)
- HNRNPL (heterogeneous nuclear ribonucleoprotein L)
- ITGA8 (integrin subunit alpha 8)
- ITGB3 (integrin subunit beta 3)
- KLHDC8A (kelch domain containing 8A)
- NOX1 (NADPH oxidase 1)
- NPHS1 (NPHS1 adhesion molecule, nephrin)
- NR2F6 (nuclear receptor subfamily 2 group F member 6)
- NR3C1 (nuclear receptor subfamily 3 group C member 1)
- NR3C2 (nuclear receptor subfamily 3 group C member 2)
- NTRK2 (neurotrophic receptor tyrosine kinase 2)
- PGM5 (phosphoglucomutase 5)
- PMPCA (peptidase, mitochondrial processing subunit alpha)
- PNLIPRP2 (pancreatic lipase related protein 2 (gene/pseudogene))
- PODNL1 (podocan like 1)
- PPP1R7 (protein phosphatase 1 regulatory subunit 7)
- PTPRC (protein tyrosine phosphatase receptor type C)
- RARB (retinoic acid receptor beta)
- REEP4 (receptor accessory protein 4)
- RETREG2 (reticulophagy regulator family member 2)
- RPA1 (replication protein A1)
- SEC63 (SEC63 protein translocation regulator)
- ST3GAL6 (ST3 beta-galactoside alpha-2,3-sialyltransferase 6)
- STAMBP (STAM binding protein)
- WWC2 (WW and C2 domain containing 2)
- ZNF862 (zinc finger protein 862)

Down-regulated or lower (63):
FBXO42 PSMD2 HK1 ACO2 ANKRD36BP2 CCDC198 ICAM3 ZNF586 DKC1 PFKL CADM4 CDC16 CTSD ARHGAP32 SLC25A14 ENTREP3 URI1 FKBP4 JADE2 NNT CORO1A JMJD6 DMAC2L GPATCH2 CENPC
COL6A1 BSPRY GNA12 HROB IGHM ATP8B4 GRIA4 FBXL12 SORBS3 PSME2 CHRNA5 CHD7 DNALI1 EED EML3 BCL6 CSGALNACT2 TLCD3A STAT3 AKR1C3 CTF1 HSPH1 GRIK1 CASP10 CTRL
KHDC4 HOXD10 ACO1 KLHL21 HLA-C IGSF9B CTNNAL1 ACAA1 CARMIL1 CYP4A11 JPT2 DNAJC1 SPAG7

Gene list: CPC013 HEPG2 6H-BRD-K11795542-10.0
